Organism: Homo sapiens
Source: Enrichr library LINCS L1000 Chem Pert
Set type: genes differentially expressed after treatment with a drug or compound
Resource: https://clue.io/

Up-regulated or higher (113):
- ADAMTS7 (ADAM metallopeptidase with thrombospondin type 1 motif 7)
- AGPAT1 (1-acylglycerol-3-phosphate O-acyltransferase 1)
- AHCYL2 (adenosylhomocysteinase like 2)
- AKR1C3 (aldo-keto reductase family 1 member C3)
- ALCAM (activated leukocyte cell adhesion molecule)
- ALDOB (aldolase, fructose-bisphosphate B)
- APAF1 (apoptotic peptidase activating factor 1)
- APBA1 (amyloid beta precursor protein binding family A member 1)
- APBB2 (amyloid beta precursor protein binding family B member 2)
- AQP4 (aquaporin 4)
- ARHGAP28 (Rho GTPase activating protein 28)
- ARHGAP35 (Rho GTPase activating protein 35)
- ARID1A (AT-rich interaction domain 1A)
- ASAP3 (ArfGAP with SH3 domain, ankyrin repeat and PH domain 3)
- ASRGL1 (asparaginase and isoaspartyl peptidase 1)
- ATF7IP (activating transcription factor 7 interacting protein)
- AURKA (aurora kinase A)
- BAG4 (BAG cochaperone 4)
- BAX (BCL2 associated X, apoptosis regulator)
- BNIP3 (BCL2 interacting protein 3)
- BZW1 (basic leucine zipper and W2 domains 1)
- C2orf72 (chromosome 2 open reading frame 72)
- C6orf120 (chromosome 6 open reading frame 120)
- C6orf47 (chromosome 6 open reading frame 47)
- C6orf62 (chromosome 6 open reading frame 62)
- CA12 (carbonic anhydrase 12)
- CALR (calreticulin)
- CCDC144A (coiled-coil domain containing 144A)
- CCNA1 (cyclin A1)
- CD163 (CD163 molecule)
- CD3G (CD3 gamma subunit of T-cell receptor complex)
- CD8B (CD8 subunit beta)
- CD93 (CD93 molecule)
- CEACAM3 (CEA cell adhesion molecule 3)
- CHST2 (carbohydrate sulfotransferase 2)
- CIB2 (calcium and integrin binding family member 2)
- CLEC4A (C-type lectin domain family 4 member A)
- COL1A1 (collagen type I alpha 1 chain)
- COPS7B (COP9 signalosome subunit 7B)
- COPS8 (COP9 signalosome subunit 8)
- COPZ1 (coat protein complex I subunit zeta 1)
- COPZ2 (coat protein complex I subunit zeta 2)
- COX5A (cytochrome c oxidase subunit 5A)
- CREM (cAMP responsive element modulator)
- CRISP1 (cysteine rich secretory protein 1)
- CSNK1G2 (casein kinase 1 gamma 2)
- CTAG2 (cancer/testis antigen 2)
- CTNNA1 (catenin alpha 1)
- CUL4B (cullin 4B)
- CYLC1 (cylicin 1)
- CYP1A2 (cytochrome P450 family 1 subfamily A member 2)
- CYP51A1 (cytochrome P450 family 51 subfamily A member 1)
- DDX52 (DExD-box helicase 52)
- DHRS12 (dehydrogenase/reductase 12)
- DIMT1 (DIM1 rRNA methyltransferase and ribosome maturation factor)
- DKK3 (dickkopf Wnt signaling pathway inhibitor 3)
- DMTN (dematin actin binding protein)
- DNAH3 (dynein axonemal heavy chain 3)
- DR1 (down-regulator of transcription 1)
- DRD1 (dopamine receptor D1)
- DRP2 (dystrophin related protein 2)
- DSG2 (desmoglein 2)
- EBP (EBP cholestenol delta-isomerase)
- EDA (ectodysplasin A)
- EN1 (engrailed homeobox 1)
- ESRRA (estrogen related receptor alpha)
- ETAA1 (ETAA1 activator of ATR kinase)
- ETF1 (eukaryotic translation termination factor 1)
- FBXL12 (F-box and leucine rich repeat protein 12)
- FBXO9 (F-box protein 9)
- FERMT2 (FERM domain containing kindlin 2)
- FRMPD1 (FERM and PDZ domain containing 1)
- FZD1 (frizzled class receptor 1)
- FZD4 (frizzled class receptor 4)
- GADD45A (growth arrest and DNA damage inducible alpha)
- GALR3 (galanin receptor 3)
- GHR (growth hormone receptor)
- GNAI3 (G protein subunit alpha i3)
- GOLGA1 (golgin A1)
- GRM1 (glutamate metabotropic receptor 1)
- HNRNPH2 (heterogeneous nuclear ribonucleoprotein H2)
- HOMER3 (homer scaffold protein 3)
- HSPH1 (heat shock protein family H (Hsp110) member 1)
- IGHM (immunoglobulin heavy constant mu)
- IL17RC (interleukin 17 receptor C)
- IRS1 (insulin receptor substrate 1)
- ISOC1 (isochorismatase domain containing 1)
- KIF18B (kinesin family member 18B)
- MCOLN1 (mucolipin TRP cation channel 1)
- MELK (maternal embryonic leucine zipper kinase)
- MLLT11 (MLLT11 transcription factor 7 cofactor)
- MTERF3 (mitochondrial transcription termination factor 3)
- NAXD (NAD(P)HX dehydratase)
- NFATC3 (nuclear factor of activated T cells 3)
- NOLC1 (nucleolar and coiled-body phosphoprotein 1)
- NOTCH1 (notch receptor 1)
- NUP188 (nucleoporin 188)
- PGM1 (phosphoglucomutase 1)
- PLS1 (plastin 1)
- PPIG (peptidylprolyl isomerase G)
- PRKCQ (protein kinase C theta)
- PRNP (prion protein (Kanno blood group))
- PROS1 (protein S)
- RETREG2 (reticulophagy regulator family member 2)
- REX1BD (required for excision 1-B domain containing)
- RXYLT1 (ribitol xylosyltransferase 1)
- TEDC2 (tubulin epsilon and delta complex 2)
- TGFB2 (transforming growth factor beta 2)
- TMEM97 (transmembrane protein 97)
- TRIM2 (tripartite motif containing 2)
- VCAM1 (vascular cell adhesion molecule 1)
- WWC2 (WW and C2 domain containing 2)
- XK (X-linked Kx blood group antigen, Kell and VPS13A binding protein)

Down-regulated or lower (106):
- AASDHPPT (aminoadipate-semialdehyde dehydrogenase-phosphopantetheinyl transferase)
- ACTR2 (actin related protein 2)
- ADGRE3 (adhesion G protein-coupled receptor E3)
- AIMP2 (aminoacyl tRNA synthetase complex interacting multifunctional protein 2)
- ALX3 (ALX homeobox 3)
- AMD1 (adenosylmethionine decarboxylase 1)
- AOX1 (aldehyde oxidase 1)
- APAF1 (apoptotic peptidase activating factor 1)
- APBB2 (amyloid beta precursor protein binding family B member 2)
- ARHGAP33 (Rho GTPase activating protein 33)
- ARID5B (AT-rich interaction domain 5B)
- ARMH3 (armadillo like helical domain containing 3)
- ASGR1 (asialoglycoprotein receptor 1)
- ATP2C1 (ATPase secretory pathway Ca2+ transporting 1)
- ATP6V0E1 (ATPase H+ transporting V0 subunit e1)
- ATP6V0E2 (ATPase H+ transporting V0 subunit e2)
- B4GALT3 (beta-1,4-galactosyltransferase 3)
- BAHCC1 (BAH domain and coiled-coil containing 1)
- BAIAP3 (BAI1 associated protein 3)
- BAZ2A (bromodomain adjacent to zinc finger domain 2A)
- BCR (BCR activator of RhoGEF and GTPase)
- BPHL (biphenyl hydrolase like)
- BRF2 (BRF2 general transcription factor IIIB subunit)
- CACNA1I (calcium voltage-gated channel subunit alpha1 I)
- CD28 (CD28 molecule)
- CDHR1 (cadherin related family member 1)
- CDX1 (caudal type homeobox 1)
- CLEC7A (C-type lectin domain containing 7A)
- CNPY2 (canopy FGF signaling regulator 2)
- CRYZ (crystallin zeta)
- CYP2A7P1 (cytochrome P450 family 2 subfamily A member 7 pseudogene 1)
- DBI (diazepam binding inhibitor, acyl-CoA binding protein)
- DDX4 (DEAD-box helicase 4)
- DIDO1 (death inducer-obliterator 1)
- DMAC2L (distal membrane arm assembly component 2 like)
- DNAI2 (dynein axonemal intermediate chain 2)
- DOK4 (docking protein 4)
- EIF3M (eukaryotic translation initiation factor 3 subunit M)
- EIF5A (eukaryotic translation initiation factor 5A)
- EPHA4 (EPH receptor A4)
- ERLIN1 (ER lipid raft associated 1)
- FAM131B (family with sequence similarity 131 member B)
- FBXO28 (F-box protein 28)
- FGA (fibrinogen alpha chain)
- FHL2 (four and a half LIM domains 2)
- GET1 (guided entry of tail-anchored proteins factor 1)
- GNL3L (G protein nucleolar 3 like)
- GNPDA1 (glucosamine-6-phosphate deaminase 1)
- GUF1 (GTP binding elongation factor GUF1)
- HBB (hemoglobin subunit beta)
- HHEX (hematopoietically expressed homeobox)
- HRC (histidine rich calcium binding protein)
- IFNA14 (interferon alpha 14)
- JMJD6 (jumonji domain containing 6, arginine demethylase and lysine hydroxylase)
- JPT2 (Jupiter microtubule associated homolog 2)
- KNG1 (kininogen 1)
- LINC01565 (long independently transcribed non-coding RNA 1565)
- LMX1B (LIM homeobox transcription factor 1 beta)
- LPCAT4 (lysophosphatidylcholine acyltransferase 4)
- LYRM1 (LYR motif containing 1)
- MAPKAPK2 (MAPK activated protein kinase 2)
- MOG (myelin oligodendrocyte glycoprotein)
- MPP3 (MAGUK p55 scaffold protein 3)
- NPAS2 (neuronal PAS domain protein 2)
- NPR2 (natriuretic peptide receptor 2)
- NUS1P3 (NUS1 pseudogene 3)
- NUSAP1 (nucleolar and spindle associated protein 1)
- OXA1L (OXA1L mitochondrial inner membrane insertase)
- PCLAF (PCNA clamp associated factor)
- PDLIM2 (PDZ and LIM domain 2)
- POLR1HASP (POLR1H antisense, pseudogene)
- PTPN1 (protein tyrosine phosphatase non-receptor type 1)
- RAB11FIP2 (RAB11 family interacting protein 2)
- RBM12B (RNA binding motif protein 12B)
- RECK (reversion inducing cysteine rich protein with kazal motifs)
- RFX5 (regulatory factor X5)
- RGS2 (regulator of G protein signaling 2)
- SH3BP5 (SH3 domain binding protein 5)
- SNHG20 (small nucleolar RNA host gene 20)
- TAF6 (TATA-box binding protein associated factor 6)
- TNF (tumor necrosis factor)
- TOP2A (DNA topoisomerase II alpha)
- TPSB2 (tryptase beta 2)
- TSKU (tsukushi, small leucine rich proteoglycan)
- XBP1 (X-box binding protein 1)
- ZNF148 (zinc finger protein 148)
- ZNF783 (zinc finger protein 783)
- ZNF787 (zinc finger protein 787)
- ZNF79 (zinc finger protein 79)
- ZNF821 (zinc finger protein 821)
- ZNF83 (zinc finger protein 83)
- ZNF839 (zinc finger protein 839)
- ZNF84 (zinc finger protein 84)
- ZNF93 (zinc finger protein 93)
- ZNHIT1 (zinc finger HIT-type containing 1)
- ZNHIT2 (zinc finger HIT-type containing 2)
- ZNHIT3 (zinc finger HIT-type containing 3)
- ZNHIT6 (zinc finger HIT-type containing 6)
- ZNRF4 (zinc and ring finger 4)
- ZP2 (zona pellucida glycoprotein 2)
- ZPBP (zona pellucida binding protein)
- ZRSR2 (zinc finger CCCH-type, RNA binding motif and serine/arginine rich 2)
- ZSCAN12 (zinc finger and SCAN domain containing 12)
- ZSCAN16 (zinc finger and SCAN domain containing 16)
- ZYX (zyxin)
- ZZEF1 (zinc finger ZZ-type and EF-hand domain containing 1)

Gene set: CPC019 HA1E 6H-vorinostat-10.0
